# equilin-4659

Organism: Homo sapiens
Source: Harmonizome dataset CMAP Signatures of Differentially Expressed Genes for Small Molecules
Set type: small molecule perturbation
Association: gene-small molecule associations by differential expression of gene following small molecule perturbation
Measurement: gene expression by microarray

Increased expression (97):
- EXOSC1 (exosome component 1)
- OAS1 (2'-5'-oligoadenylate synthetase 1)
- RPL10L (ribosomal protein L10 like)
- CACNA2D1 (calcium voltage-gated channel auxiliary subunit alpha2delta 1)
- GRM8 (glutamate metabotropic receptor 8)
- ADGRE2 (adhesion G protein-coupled receptor E2)
- IL16 (interleukin 16)
- RS1 (retinoschisin 1)
- LIPE (lipase E, hormone sensitive type)
- CHI3L2 (chitinase 3 like 2)
- NR4A1 (nuclear receptor subfamily 4 group A member 1)
- EMID1 (EMI domain containing 1)
- FOXO1 (forkhead box O1)
- SPON1 (spondin 1)
- CIZ1 (CDKN1A interacting zinc finger protein 1)
- HLA-DQA1 (major histocompatibility complex, class II, DQ alpha 1)
- ELOVL5 (ELOVL fatty acid elongase 5)
- CHAT (choline O-acetyltransferase)
- ETS1 (ETS proto-oncogene 1, transcription factor)
- BACH2 (BACH transcriptional regulator 2)
- NCR2 (natural cytotoxicity triggering receptor 2)
- LRRTM2 (leucine rich repeat transmembrane neuronal 2)
- CASP10 (caspase 10)
- MTAP (methylthioadenosine phosphorylase)
- OAS2 (2'-5'-oligoadenylate synthetase 2)
- HCRTR2 (hypocretin receptor 2)
- E2F4 (E2F transcription factor 4)
- RBM12B (RNA binding motif protein 12B)
- PPP2R2B (protein phosphatase 2 regulatory subunit Bbeta)
- NEURL1 (neuralized E3 ubiquitin protein ligase 1)
- HR (HR lysine demethylase and nuclear receptor corepressor)
- CPB1 (carboxypeptidase B1)
- MINDY2 (MINDY lysine 48 deubiquitinase 2)
- SRGAP3 (SLIT-ROBO Rho GTPase activating protein 3)
- SRPK3 (SRSF protein kinase 3)
- AKAP5 (A-kinase anchoring protein 5)
- PCDHGB6 (protocadherin gamma subfamily B, 6)
- PCDHB3 (protocadherin beta 3)
- ENG (endoglin)
- SLC22A14 (solute carrier family 22 member 14)
- GAL (galanin and GMAP prepropeptide)
- APOB (apolipoprotein B)
- SYN3 (synapsin III)
- MVD (mevalonate diphosphate decarboxylase)
- TTC22 (tetratricopeptide repeat domain 22)
- SGCG (sarcoglycan gamma)
- HSD3B2 (hydroxy-delta-5-steroid dehydrogenase, 3 beta- and steroid delta-isomerase 2)
- SCN11A (sodium voltage-gated channel alpha subunit 11)
- HSPA6 (heat shock protein family A (Hsp70) member 6)
- PRKDC (protein kinase, DNA-activated, catalytic subunit)
- CRYGD (crystallin gamma D)
- CRMP1 (collapsin response mediator protein 1)
- ADGRB2 (adhesion G protein-coupled receptor B2)
- FMOD (fibromodulin)
- FCER1A (Fc epsilon receptor Ia)
- ACRV1 (acrosomal vesicle protein 1)
- ERBB4 (erb-b2 receptor tyrosine kinase 4)
- MUC5AC (mucin 5AC, oligomeric mucus/gel-forming)
- PLPPR4 (phospholipid phosphatase related 4)
- CORT (cortistatin)
- NR4A2 (nuclear receptor subfamily 4 group A member 2)
- MDM2 (MDM2 proto-oncogene)
- ING2 (inhibitor of growth family member 2)
- MCPH1 (microcephalin 1)
- ADAM20 (ADAM metallopeptidase domain 20)
- STAT6 (signal transducer and activator of transcription 6)
- KLF6 (KLF transcription factor 6)
- EXO5 (exonuclease 5)
- SULF1 (sulfatase 1)
- KIR3DS1 (killer cell immunoglobulin like receptor, three Ig domains and short cytoplasmic tail 1)
- CEACAM5 (CEA cell adhesion molecule 5)
- KRT17 (keratin 17)
- HGD (homogentisate 1,2-dioxygenase)
- GLI2 (GLI family zinc finger 2)
- DCTN1 (dynactin subunit 1)
- MTMR1 (myotubularin related protein 1)
- NPVF (neuropeptide VF precursor)
- ZFHX2 (zinc finger homeobox 2)
- RRN3P1 (RRN3 pseudogene 1)
- C2CD2L (C2CD2 like)
- ZNF749 (zinc finger protein 749)
- HS3ST2 (heparan sulfate-glucosamine 3-sulfotransferase 2)
- MPPE1 (metallophosphoesterase 1)
- ATXN7L1 (ataxin 7 like 1)
- NEU3 (neuraminidase 3)
- GPR75 (G protein-coupled receptor 75)
- GNRHR (gonadotropin releasing hormone receptor)
- SAA3P (serum amyloid A3, pseudogene)
- RCVRN (recoverin)
- SLC7A8 (solute carrier family 7 member 8)
- PAX9 (paired box 9)
- FZR1 (fizzy and cell division cycle 20 related 1)
- ETV6 (ETS variant transcription factor 6)
- TSBP1 (testis expressed basic protein 1)
- ACSM3 (acyl-CoA synthetase medium chain family member 3)
- ALDH1B1 (aldehyde dehydrogenase 1 family member B1)
- SYMPK (symplekin scaffold protein)

Decreased expression (99):
SYT17, P2RY6, NAG18, GRTP1, CAMKMT, CDK3, CCDC198, KCNA5, NAALAD2, MX1, ZFHX3, GPR3, A4GALT, SPRYD7, KRT4, FBXL7, AOC2, SLC25A28, CREB5, LMCD1, PATJ, PPT2, TMEM8B, TOPORS, JCAD,
DEPTOR, MRNIP, ELOVL4, IFT54, KLF2, KLF7, IRAK4, CEP97, FLJ21369, SYNGR3, TUBA4B, SLC67A1, PACSIN3, C1RL, ZNF276, PRB3, NDP, LIME1, AXIN1, DTX2, FAM53B, STAC, SCGB2A2, SEC14L2, LMO7,
AMT, CHMP6, GEMIN8, TCTN2, CCP110, NOL10, CA9, CD79A, PID1, PCOLCE, EML4, ACADSB, SH2D4A, PPP1R3C, ATAD5, SH3TC2, DRC4, SLC12A7, PTGER2, MPP3, ZNF219, HLX, PMCHL1, PLEKHF1, CPEB1,
MRPL52, ZNF778, AURKC, RUNDC3B, IL32, FUZ, IFT140, STAG3L4, SPEG, UBTD1, SP1, AGO4, NDRG4, PAK3, NRTN, MCC, CDADC1, RUNX1-IT1, KLHL25, KMT5A, IL17RA, IL24, PRKAA2, STK16
